Gene set: Striatum RNA M23 Module (Darkturquoise) PMID26900923
Species: Homo sapiens
Database: Enrichr library HDSigDB Human 2021
Study: PMID:26900923
Set type: gene signatures collected for Huntington's disease research
Resource: https://www.hdinhd.org/

Genes (178):
ELOC, PQBP1, PFDN6, RAB28, FAM133A, INIP, EIF2S1, PMPCB, TIMM17A, SLC71A2, PPP1R8, ARPC3, ARL8A, DNAJA2, DCUN1D1, RPN2, GOLT1B, IMMP1L, ARMC1, VAMP2, CLNS1A, TIMMDC1, DTD1, ATP6V1D, HAT1,
ARF1, CTNNBL1, ENSA, PPME1, UTP23, YIPF5, SMIM10L1, ATG3, EEF1AKMT1, SNU13, HNRNPK, SUB1, TAF9, INTS12, C1GALT1C1, EIF4E, AP3S1, BTBD1, RAMACL, UTP3, KHDRBS1, CHAC2, SEC22B, EMG1, HMOX2,
ZNF830, PSMD14, BRIX1, DTWD1, BECN1, EIF5B, SNRPD1, HNRNPAB, LSM1, MRPL50, GABARAPL1, RAB5IF, ATP6V1H, ACTR2, TMEM70, DNAJA3, CYB5R4, CAPZA2, SUMO1, SFR1, PPP2CA, KAT8, PSMG2, UCHL3, MRPS17,
FKBP1C, MRPS31, MED6, AKIRIN2, KCMF1, UBE2D3, TSPAN13, PLGRKT, SMIM7, MED7, HNRNPA2B1, QRFPR, RAB10, RPE, LLPH, SUPT7L, VPS29, MZT1, POLR1H, TUSC2, MAGOHB, TMEM185B, LACTB, AKIRIN1, FKBP1A,
MRPS2, ESD, ZCCHC10, MRPS30, PCBP2, TMEM126A, MICU1, PNO1, VPS50, MTPAP, B4GALT4, PRPF38A, RPEL1, TANK, NMD3, MRPL3, GRB2, CAPZB, MRPL15, PIGF, FUT8, SMNDC1, SPCS2, NIFK, ATP6V1E1,
DCUN1D5, CYRIB, MRPL32, RAB9A, HSPE1, THUMPD3, SSB, ECD, ABRACL, SF3A3, RAB14, PPP3CB, MARCHF5, FRG1, RALA, SYNGR3, MRPS14, FAM133B, IFRD1, GABARAPL3, GSKIP, COPS8, UBL7, AASDHPPT, PPP2R2D,
M6PR, PSMD6, RAMAC, EIF1, UBE2F, ARL6IP5, UBE2B, PDCL3, MRPL47, ARPC4, MRPL44, PSMC2, BUD31, SNX3, TSLIG3B, API5, RSL24D1, UBE2A, PSME3IP1, TXNDC9, CCNH, LYSMD2, PAK1IP1, NRSN1, TRAM1L1,
REXO2, PPP1R11, PLRG1
